CPC003 PC3 6H-nsc 3852-10.0
Homo sapiens, Enrichr library LINCS L1000 Chem Pert

Set type: genes differentially expressed after treatment with a drug or compound
Resource: https://clue.io/

Up-regulated or higher (31):
INVS, HSPH1, KHDRBS3, NRG1, DICER1, AMZ2, LILRB3, IRS4, AMT, RITA1, MELK, ZZEF1, ADRA1A, VIPAS39, IL16, ZNF839, HNRNPDL, PTK2B, ALDOB, C6orf62, ACTL7A, PRY, KAT7, DTL, B3GNT1,
AASS, GPC4, RNF34, IGHM, MRPL15, PLCE1

Down-regulated or lower (16):
- C2CD2 (C2 calcium dependent domain containing 2)
- CALU (calumenin)
- BEX4 (brain expressed X-linked 4)
- NOX1 (NADPH oxidase 1)
- OXCT1 (3-oxoacid CoA-transferase 1)
- LSR (lipolysis stimulated lipoprotein receptor)
- DAXX (death domain associated protein)
- DLEC1 (DLEC1 cilia and flagella associated protein)
- CDC14B (cell division cycle 14B)
- FBXO11 (F-box protein 11)
- NPRL2 (NPR2 like, GATOR1 complex subunit)
- ADAMTS7 (ADAM metallopeptidase with thrombospondin type 1 motif 7)
- FXYD7 (FXYD domain containing ion transport regulator 7)
- ASB1 (ankyrin repeat and SOCS box containing 1)
- DCAF6 (DDB1 and CUL4 associated factor 6)
- BHLHE40 (basic helix-loop-helix family member e40)
